Set: CPC007 HA1E 24H-ncgc00183696-01-10.0
Species: Homo sapiens
Database: Enrichr library LINCS L1000 Chem Pert
Set type: genes differentially expressed after treatment with a drug or compound
Resource: https://clue.io/

Up-regulated or higher (131):
- ABCA4 (ATP binding cassette subfamily A member 4)
- ABCC6 (ATP binding cassette subfamily C member 6)
- ACAT2 (acetyl-CoA acetyltransferase 2)
- ACTL7A (actin like 7A)
- ADCYAP1 (adenylate cyclase activating polypeptide 1)
- ADRA1A (adrenoceptor alpha 1A)
- ALDH3A2 (aldehyde dehydrogenase 3 family member A2)
- AMDHD2 (amidohydrolase domain containing 2)
- APEH (acylaminoacyl-peptide hydrolase)
- API5 (apoptosis inhibitor 5)
- APOE (apolipoprotein E)
- APOF (apolipoprotein F)
- APRT (adenine phosphoribosyltransferase)
- ARHGAP19 (Rho GTPase activating protein 19)
- ARHGAP6 (Rho GTPase activating protein 6)
- ARNT2 (aryl hydrocarbon receptor nuclear translocator 2)
- ARSD (arylsulfatase D)
- ASAP2 (ArfGAP with SH3 domain, ankyrin repeat and PH domain 2)
- ASAP3 (ArfGAP with SH3 domain, ankyrin repeat and PH domain 3)
- ASMTL (acetylserotonin O-methyltransferase like)
- ASPN (asporin)
- ATP2B1 (ATPase plasma membrane Ca2+ transporting 1)
- ATP5F1D (ATP synthase F1 subunit delta)
- ATP9B (ATPase phospholipid transporting 9B)
- ATXN10 (ataxin 10)
- AURKA (aurora kinase A)
- BAP1 (BRCA1 associated deubiquitinase 1)
- BAZ2A (bromodomain adjacent to zinc finger domain 2A)
- BDH2 (3-hydroxybutyrate dehydrogenase 2)
- BIRC5 (baculoviral IAP repeat containing 5)
- BMP7 (bone morphogenetic protein 7)
- CA3 (carbonic anhydrase 3)
- CA4 (carbonic anhydrase 4)
- CASC3 (CASC3 exon junction complex subunit)
- CASP1 (caspase 1)
- CAV1 (caveolin 1)
- CAV2 (caveolin 2)
- CCDC25 (coiled-coil domain containing 25)
- CCL25 (C-C motif chemokine ligand 25)
- CCT6A (chaperonin containing TCP1 subunit 6A)
- CD53 (CD53 molecule)
- CD55 (CD55 molecule (Cromer blood group))
- CDC14A (cell division cycle 14A)
- CDC42EP1 (CDC42 effector protein 1)
- CDV3 (CDV3 homolog)
- CEP76 (centrosomal protein 76)
- CFH (complement factor H)
- COL1A1 (collagen type I alpha 1 chain)
- COL4A1 (collagen type IV alpha 1 chain)
- COLGALT2 (collagen beta(1-O)galactosyltransferase 2)
- CRTC3 (CREB regulated transcription coactivator 3)
- CRY2 (cryptochrome circadian regulator 2)
- CRYGC (crystallin gamma C)
- CXCL9 (C-X-C motif chemokine ligand 9)
- DCAF11 (DDB1 and CUL4 associated factor 11)
- DGAT1 (diacylglycerol O-acyltransferase 1)
- DNAJC6 (DnaJ heat shock protein family (Hsp40) member C6)
- DPF2 (double PHD fingers 2)
- DPM2 (dolichyl-phosphate mannosyltransferase subunit 2, regulatory)
- EPM2A (EPM2A glucan phosphatase, laforin)
- FAM135A (family with sequence similarity 135 member A)
- FAM182B (family with sequence similarity 182 member B)
- FOSL2 (FOS like 2, AP-1 transcription factor subunit)
- FZR1 (fizzy and cell division cycle 20 related 1)
- GABARAPL1 (GABA type A receptor associated protein like 1)
- GABBR2 (gamma-aminobutyric acid type B receptor subunit 2)
- GADD45B (growth arrest and DNA damage inducible beta)
- GHR (growth hormone receptor)
- GJB3 (gap junction protein beta 3)
- GNL3L (G protein nucleolar 3 like)
- GPC4 (glypican 4)
- GPR22 (G protein-coupled receptor 22)
- GUCY1B1 (guanylate cyclase 1 soluble subunit beta 1)
- GUCY1B2 (guanylate cyclase 1 soluble subunit beta 2 (pseudogene))
- GUF1 (GTP binding elongation factor GUF1)
- GYS1 (glycogen synthase 1)
- HCRT (hypocretin neuropeptide precursor)
- HDAC6 (histone deacetylase 6)
- HDC (histidine decarboxylase)
- HEMK1 (HemK methyltransferase 1, mitochondrial release factors N(5)-glutamine)
- HIGD1B (HIG1 hypoxia inducible domain family member 1B)
- HNF4G (hepatocyte nuclear factor 4 gamma)
- HSPA13 (heat shock protein family A (Hsp70) member 13)
- HUNK (hormonally up-regulated Neu-associated kinase)
- HUS1 (HUS1 checkpoint clamp component)
- IFT122 (intraflagellar transport 122)
- IL16 (interleukin 16)
- IMPG1 (interphotoreceptor matrix proteoglycan 1)
- INPP5B (inositol polyphosphate-5-phosphatase B)
- ITIH4 (inter-alpha-trypsin inhibitor heavy chain 4)
- KIF15 (kinesin family member 15)
- KIF2C (kinesin family member 2C)
- KIF5C (kinesin family member 5C)
- KRIT1 (KRIT1 ankyrin repeat containing)
- LIG3 (DNA ligase 3)
- LONP2 (lon peptidase 2, peroxisomal)
- LOXL1 (lysyl oxidase like 1)
- MAPRE3 (microtubule associated protein RP/EB family member 3)
- MPC2 (mitochondrial pyruvate carrier 2)
- NKAPD1 (NKAP domain containing 1)
- NOX4 (NADPH oxidase 4)
- NR1H2 (nuclear receptor subfamily 1 group H member 2)
- NRF1 (nuclear respiratory factor 1)
- NTRK2 (neurotrophic receptor tyrosine kinase 2)
- OGT (O-linked N-acetylglucosamine (GlcNAc) transferase)
- PEX5 (peroxisomal biogenesis factor 5)
- PKP3 (plakophilin 3)
- PLCE1 (phospholipase C epsilon 1)
- PPP2R5D (protein phosphatase 2 regulatory subunit B'delta)
- PRX (periaxin)
- PSMB8 (proteasome 20S subunit beta 8)
- PTGDR (prostaglandin D2 receptor)
- RAB11FIP2 (RAB11 family interacting protein 2)
- RASGRF1 (Ras protein specific guanine nucleotide releasing factor 1)
- RNH1 (ribonuclease/angiogenin inhibitor 1)
- S100A13 (S100 calcium binding protein A13)
- SPACA9 (sperm acrosome associated 9)
- STIMATE (STIM activating enhancer)
- TAF4 (TATA-box binding protein associated factor 4)
- TAOK1 (TAO kinase 1)
- TCP11L1 (t-complex 11 like 1)
- TLCD3A (TLC domain containing 3A)
- TLE6 (TLE family member 6, subcortical maternal complex member)
- TM9SF1 (transmembrane 9 superfamily member 1)
- UBE2C (ubiquitin conjugating enzyme E2 C)
- UTP14A (UTP14A small subunit processome component)
- WASHC3 (WASH complex subunit 3)
- XPNPEP2 (X-prolyl aminopeptidase 2)
- YME1L1 (YME1 like 1 ATPase)
- ZNF33B (zinc finger protein 33B)
- ZWINT (ZW10 interacting kinetochore protein)

Down-regulated or lower (102):
AAK1, ACAA1, ADCK2, AJAP1, AKIRIN2-AS1, ALDH18A1, ALDH3B1, AMMECR1, ANKRD36BP2, ASB1, ATG4B, ATP5MJ, ATP6V1D, B3GALT1, BAD, BMP1, BRF2, C14orf93, C22orf31, C3, CACFD1, CALM3, CALML5, CAPN1, CCL18,
CCNP, CD320, CDHR1, CEP104, CEP97, CNIH1, CNN3, COL8A1, CTBS, DAXX, DCAF16, DDX3X, DENR, DICER1, DNAJB6, DOCK6, DPP6, EGFL6, ELAVL4, ELF5, EPRS1, FLAD1, GABRR2, GAPDH, GFI1B,
GP2, GPATCH3, GTF2A1, GTF2E2, H2AZ2, H2BC4, HGF, HHEX, HROB, HSPH1, IL17RC, INKA2, KDELR2, KIAA0753, KPLCE, LPGAT1, MAPKAPK2, MELK, MSH6, NGRN, NR2E3, NRAS, NUS1P3, ODR4, OXCT1,
P4HA2, PAICS, PATZ1, PCM1, PIP4K2C, PLA2G15, PLEKHH3, PPIB, PRKACA, PVRIG, RB1, RECK, RFC2, RGS10, RPN1, RSRP1, SHLD2, SKP1, SNHG20, SPDL1, STAT5B, THAP11, TP53BP1, ULK2, XBP1,
ZDHHC6, ZNF274
